Organism: Homo sapiens
Source: Harmonizome dataset NIBR DRUG-seq U2OS MoA Box Gene Expression Profiles
Set type: drug perturbation
Association: gene-drug perturbation associations by differential expression of gene following drug perturbation
Measurement: gene expression by RNA-seq

Increased expression (622):
MT2A, NPC2, NNMT, TIMP1, CTSB, IL18, RACK1, ITM2C, ZNF581, EEF1D, NOP53, RPL19, CCN2, RPL28, RPL3, RPL32, SQSTM1, IMPDH2, RPS9, RPS11, RPL10A, VIM, KISS1, RPL13A, GRN,
RPS4X, KRT18, UBA52, RPL37, MT1E, RPL12, RPS18, PMEPA1, EIF1, RPL35, UBALD2, RPL7A, EIF3K, PRR9, RPS5, RPS15, SLC25A6, NBEAL1, VAT1, RPS2, ERGIC3, HDAC5, RPLP2, GLRX, RPL36,
CD63, RPL4, CAV1, SAT2, CATSPER1, RPL15, IGFBP7, C19orf33, WDR45, RSL24D1, LRP10, BEX2, ITGB5, POLR1D, CST3, GABARAPL1, ESM1, UBXN1, RPL23, POLD4, RPL27A, EIF3D, RPL8, PFDN5, RPL5,
HRNR, RPS27, ABTB1, ETHE1, RPL18, MAGED2, RPS28, RPL11, UBC, RPS8, HMGA1, APEX1, GABARAP, SPSB3, RPL41, TMSB10, HEXA, FAU, PHC2, CD44, HTN1, RPL29, YIPF3, RPL14, ATP5MC2,
C12orf57, RFNG, SFTPA2, RBMS2, RPS10, PPP1R18, YPEL3, FST, RPL18A, RPS19, ABHD14A-ACY1, MFSD2B, SPNS1, SLC25A37, RNASEK, ITGA3, MDK, SERPINE1, ABHD14B, BLOC1S1, RPS7, RPL34, RPS25, RGL2, FBXO32,
DNMBP, RPL35A, CSNK2B, EIF3L, DMKN, SMAGP, RPL36A-HNRNPH2, MAFF, EDN1, PCBP2, DLGAP4, TIMP2, COMTD1, NPDC1, FTL, ALKBH7, RPL7, OPTN, PCSK1N, HLA-E, PABPC4, RPL6, KIFC3, PQBP1, PABPC1,
VPS28, IER3, TPM2, GMFG, RPL38, TPT1, CTSD, RHOF, RPL9, RNASEH2A, BLVRB, CIRBP, C11orf68, GPX4, MRC2, TXNIP, ETV4, TMEM101, TMEM256, NME1-NME2, AHNAK2, MXI1, GRINA, MRPL10, SERPING1,
MXD4, CD59, SMIM29, ERCC1, AMIGO2, IFI27L2, KRT17, PPP1R15A, DYSF, CLEC11A, TOM1, IFITM3, FTH1, CITED2, MYL12B, RPP25L, C6orf15, RFTN1, NOB1, TMBIM6, ACTG1, RPL26, MPG, MT1H, HBP1,
LRRC8A, COX6B1, LRRC75A, SCG5, EEF1A1, SLC25A3, YPEL1, EIF3F, AKR1A1, PLCD3, GAS6, PPP3CA, NENF, RPL22, GOLT1A, PXDN, MRPL13, CLTA, CST1, PCID2, TRAPPC6A, BIRC7, ROBO4, COL4A2, RPS6,
MPST, LETMD1, PRDX5, SERINC3, CASP4, SSR4, RPL21, MYL6B, TSTD1, FCGRT, GDF15, HLA-A, ZNF90, RPL17-C18orf32, MFGE8, SLC41A3, DDOST, PHLDB1, WDR13, HSD17B14, EPHA2, MYO1E, TMEM219, C8orf82, ATRAID,
HLA-B, SELENOM, IGBP1, LAMA1, IFITM2, VEGFB, NDRG1, AIG1, MIMS2, TRIP6, EFEMP2, RBCK1, DDTL, EXOSC5, RPLP0, GSTZ1, EEF1B2, RPS17, UBXN6, FXYD5, WIPI2, PPP1R13L, BCL2L1, LAMB1, POLL,
TMEM59, PTPRN, DOK5, DPP7, ZYX, COL6A2, ZNF524, MAF1, VGF, PMPCB, LEPROT, SNRPD2, IFNGR2, CLTB, DNPH1, SUMF2, GPAA1, BCAS3, MZT2B, SERF2, CTDSP2, GPR137B, MYL12A, SLC27A1, AURKAIP1,
LTBP3, CDT1, COMMD6, CTSF, HS1BP3, RPSA, COL13A1, INO80B, RPL37A, TBC1D10C, GSTO1, SLC29A1, TRPT1, TGFB1I1, SLC2A3, CREB3L4, RPL31, SLC35E2B, FN1, VSTM1, EIF4B, RPL36AL, TP53I3, MZT2A, SYTL3,
MTMR14, SSR3, NSMF, SAA2, NCOR2, EIF3H, NBR1, RNF181, TNIP1, DCDC2C, CCNB1IP1, MARK4, EMP1, MAML3, SYF2, AEBP1, PLXNB2, CCS, SURF1, SLC75A1, FAM89B, RPS3A, ARHGEF1, CCDC142, MCRIP1,
TLE5, RPS13, RABAC1, PSORS1C1, CCNI, LIMD2, NSMCE1, SPACA9, PRAF2, CTDNEP1, DDIT3, GNPTG, ERP29, REPS2, EGFL7, EVA1A, MOSPD3, RPS21, LGALS3, SLC35D2, EIF3M, AXL, DUSP12, COQ8A, BTBD19,
RPS15A, HAPLN3, ARHGEF28, SMDT1, CORO2B, WBP2, KLHL24, HNRNPA1, UBE2Z, CSKMT, PCED1A, RPS26, PIK3IP1, RETREG2, NSA2, MAST4, SLC43A1, CUEDC2, PTTG1IP, RGS10, DALRD3, TMEM54, NONO, MMP2, RHEBL1,
PPFIBP1, ANKRD1, NKX3-2, JOSD2, S100A6, CTDSP1, HTRA2, FMNL1, EML3, SHC2, C19orf81, RPP21, RPS24, YBX3, ZSWIM8, YPEL4, SCAND1, DYNLRB1, HTR3A, EIF2S3, AVPI1, PPP1R35, GIGYF1, A1BG, TLCD5,
PRICKLE1, PDGFB, WDR54, DRC4, STX5, GPR176, FUOM, SERP1, EEF1AKMT4, CEBPD, SMPD1, SLC2A10, AAMDC, ATF4, PLEC, NPM1, C1D, RPS27A, PIGT, MGST3, NEURL2, IFFO1, SUPT4H1, RHPN1, BAG6,
COX4I1, CPNE1, KRT7, BBC3, RRAS, UROD, ETV2, ZER1, PGLS, PPIB, NEDD4L, NT5C, ABCG1, KANSL1, VGLL3, TM4SF1, CRTAP, TUBA3D, RASA4B, MT1X, AUP1, HTRA1, PSMB4, MTURN, EXD3,
YIPF2, SPATA20, C5orf46, COX5B, CERS4, SHC1, NEDD9, AP2B1, KLF3, BEX4, CADM3, RELB, PSMD4, TMED3, ZNF358, OCIAD2, JMJD4, NDUFAF3, LY6E, RBMX, TPGS1, KHDRBS3, CALCOCO1, MFAP5, TMEM45A,
CTSA, NUCB1, SLC29A3, CTNNBIP1, TPST1, NME3, CBX7, UCN, LBX2, CDIPT, EIF3C, TRIR, PPM1N, EFNA1, LTBR, EVA1C, CLIP3, DHX40, FIS1, RAB24, H6PD, HTR1D, DMAC1, GFER, HLA-C,
EIF2A, CCNO, WBP1, GAA, CDKN1C, ABRAXAS1, ABL2, CYTH2, ACD, UFC1, PDLIM5, ZNRD2, TRIM8, NFKBIL1, PXMP2, FAAP20, CSAG3, PEX16, ACTR1B, PLEK2, ANG, TXNL4B, NOSIP, NTNG2, SELENOH,
COPE, PTPRN2, GDAP1L1, CSTB, DNAL4, ING4, IRF2BP2, GPANK1, RNASE1, DDRGK1, HEBP1, PLK3, NMRK1, SPRY2, ZSWIM5, CD99, AMDHD2, ADGRL4, SMOX, CSNK1E, SOX8, SLC25A5, NFKB2, INF2, VPS51,
GHDC, NUMA1, VMP1, HEBP2, CMTM3, PIGQ, BTBD2, LIMS2, LGALS3BP, NLE1, ADAMTS10, TSPAN4, SCRN2, NFKBIE, C15orf61, ETNK2, UNC13D, S100A13, RNASE4, SEC24D, CAMK2N1, BOK, MAVS, RNF145, INHBA,
RPAIN, HIVEP2, NOA1, TNFAIP8L2-SCNM1, RPS23, EIF3G, PODXL, LAMTOR1, SSR2, RGCC, CALHM2, PPOX, MTMR11, FBXO25, CRTC1, CYS1, POLM, GPR108, THOC5, SEZ6L2, RELA, LMNB2

Decreased expression (648):
SCD JPT1 PDLIM1 TUBA1B BIRC5 TUBB4B PRDX1 DTYMK CENPM TPI1 DHRS2 RRM2 HSPA1A DDIT4 COTL1 MYBL2 DNMT1 TUBG1 SH3D19 EDN2 FEN1 RANBP1 MTHFD2 SDF2L1 FADS2
HNRNPAB PGP DNAJA1 ITGAE PFDN1 MELK KRT75 FDFT1 ERG28 MCM3 NME1 NDUFAF8 LRR1 CDC6 YWHAQ DEF8 POP7 PLCXD1 TACC3 ATP5MC1 CCNE1 SUMO2 SDC1 S100A10 RBM14-RBM4
AP1M2 TK1 GINS2 DNAJC9 PHGDH RRP36 GPT2 GPC1 SRSF2 THY1 CYCS TFDP1 DBI REXO2 CCT7 POLR3K TCF19 UQCR10 DHCR7 USP39 CEBPG GLS2 PGK1 HNRNPA2B1 TSEN15
TFRC GPATCH4 CALB2 HNRNPD GSTM4 SIVA1 TUBA3C CDC45 MCM6 MTCH1 KRT80 TIMP3 HSPB1 KCNJ3 DENR EIF4EBP1 TMSB4X CDKN3 LMBR1 XRCC6 HACD3 ZWINT CYB5A VPS72 TOMM5
DCTPP1 EDARADD HRCT1 CALM1 SRSF7 MAGED1 CSE1L ENO1 CNN1 TMEM37 LDHA ATOX1 FTSJ3 CNOT9 PHLDA2 ORC6 DYNLL1 PSMD11 P4HA2 C11orf24 PCNA SNRNP25 HAUS8 YKT6 FKBP4
TXNL4A NOP56 TUBB2A KRTAP2-3 PARP2 DNAJB1 PSMC3IP PPIF TEDC2 NUDT15 EIF2S1 E2F1 AKIRIN1 PSMG3 CA12 CENPX C1QTNF2 DNAJC8 SHCBP1 SREBF1 MCM10 DNAJC5 PSME3 MICOS10 CHAC1
CYB5B CRABP2 MCM4 APLP1 LSM10 TUBB STRA6 NDUFS6 HMGCS1 MCM7 MRPS7 TRA2B SOAT2 HSP90AA1 ICMT FKBP9 SNRPG POLR2D FHOD1 LOC112694756 TIMM23 IER3IP1 CLSPN CRYAB AURKA
CDCA2 NXT1 CENPO AK1 AKR1B1 MPHOSPH6 TIMM8B RNASE3 MSMO1 PKMYT1 POLA2 ILF2 ELAVL1 ADRM1 TENT5B NEFL NDUFA9 GJD3 XPO6 MAPK1IP1L PURB SLBP SNRPA1 BUB1B SMARCA4
MKI67 CNDP2 MAP1B DHCR24 MRPL49 TRIP13 ANXA2 PDZD2 STMN1 TYMS FASN SKA1 PSRC1 EBNA1BP2 PSAT1 MYL6 CCDC167 TUBB6 CENPV MRPL20 SERPINH1 SAE1 OIP5 LSM4 TMPO
RAB5IF RAN NES CKS2 GPRIN1 RDH11 SNRPC FANCA KRT10 POLD2 GINS4 XRCC5 VCP UBE2C LRRC59 ECHS1 EMC8 IDH1 BOLA3 ADIPOR2 SRFBP1 MUSK MRPL14 CDKN2D CCDC85C
PLEKHG3 MRPS34 SUV39H1 DPH3 PSMD3 CNN3 PRPF19 MCM5 UQCRQ TTF2 YWHAH S100A4 CENPN PSMB5 OAZ1 PARK7 NUP62 S1PR3 ERH RNF4 POP5 CCT5 CLPB PSMD8 CCDC137
UBE2J2 RAB8A CKAP4 TRIM16 TMEM106C PGAM4 CTPS1 POLR2F TIMM21 GUF1 IDI1 POTEF SEC61B PPIL1 XRCC3 WNT11 USP5 MAP7D1 KHK RAB7B GLO1 AMPH SLC25A10 LAPTM4B MRM2
ASF1B ACOT7 EIF2B3 CRELD2 SKA2 LUC7L ACKR3 CENPW NDUFB2 NUDC C12orf75 CBX2 PACSIN2 INPP5J PSMD14 EHD4 IRAK1 KIF23 CMSS1 MTHFD1 SDHAF2 CDCA5 SRSF3 PLK2 TRRAP
FSCN1 PTS CDC25A UQCC2 EME1 KIF4A PBK EPDR1 SF3B5 SRMS NPPB RAD51C NOLC1 CCT6A PSMC3 CHORDC1 XPO1 PSMD1 GMNN NTHL1 HAPLN1 RAP2B SPARC ACLY GTSE1
MRPL57 THOP1 COPS8 COX17 PTCD1 DPP3 RUVBL1 HDGF ANKRD52 GPN2 SCAF1 ALDH3A2 SCHIP1 CCDC34 CCNB1 EIF4A3 ARF3 PGRMC1 UBE2K MRPS11 GTF2A2 XPOT ANAPC15 EIF2S2 BMS1
ANAPC5 CXCL14 SCARB1 SMG9 UQCC3 RFC2 DHX30 NAA38 RNF187 TRMU WFS1 TUBA4A RAD54L CAVIN1 PRELID1 MED6 CACYBP UBE2L3 KPNA2 LRRC20 LETM1 CKS1B SRSF9 SLC25A21 SPATA2
TBCD UPP1 FANCD2 ZNF83 OTULIN CYB561 ARHGAP11A CDC123 BUB1 SPAG5 NEDD8 TMED9 PSMD7 KPNB1 SLC1A5 ATP5MF TOMM40 TMEM14A AHSA1 VDAC3 DDIAS MPRIP ANKRD2 WDR77 KNSTRN
DYNLL2 EIF4E2 SLC25A15 WDR5 AFG3L2 BLMH MRPS10 BABAM2 EFHD2 L2HGDH CDCA8 ATP5PF MRPL41 PRPF4 DOLPP1 KIF5B TIMM17A MAB21L4 UBE2V2 NUBP2 CPA4 JMJD6 TAF6 HSD17B10 DAG1
EPHB3 DNM1L MFSD2A ANAPC7 EIF5AL1 TPM1 HMX2 MICALL2 PPID SMC4 CPSF4 NUP93 SYNCRIP SLC7A11 POLR2E GRB2 DDX3X DDX41 SLC71A2 SAC3D1 CCL26 MICALL1 MORF4L1 EIF4G2 B4GALNT1
PSMD2 ABHD2 NTMT1 CNPY4 ETF1 MTLN TTI1 MED10 SLC39A14 MPC1 COPS3 PPME1 FSTL1 PSMB6 BRCA1 LPCAT4 CDCA3 UBE2G1 GDE1 MRPL48 HJURP EZHIP RBM8A SLC6A9 TOPBP1
TP53I11 STIL LSM1 HIGD1A NSD2 UBL4A HMGB2 RAB26 CLDN4 DDB2 TRAIP SNRPB SAFB SAMHD1 COA1 CHST6 ZWILCH LINC02762 EXO5 LCTL PTMA CAPN2 PACSIN3 YWHAE TRA2A
MAGEA3 NCS1 SMYD3 COX8A TCEAL2 CHTF18 SLC39A3 LPIN1 STARD7 MAGEA6 DAXX CTNNAL1 UBAC1 DIO2 ARPC5L HSD17B4 EIF3B TXN2 FADD MPV17L2 CDK2AP1 GLRX5 CAP1 TICRR ERVK3-1
DYNLT1 PCMT1 ASRGL1 NOP2 HSPE1 DLGAP5 NIN CEP85 GLIPR2 CCND3 MOB3B SPTB TMEM109 ILDR2 PSMA4 IER5 HADH GNB1 PFN2 KIF20A GRWD1 MLF2 TMEM11 SCLY MANF
MED27 OGDH RHNO1 HMOX2 IPO9 NDC1 ACSL3 NAA60 EWSR1 CAPZA1 PCBP4 TMEM97 INPP4A SH3RF3 MCM8 RGS3 CENPH PFDN2 HDAC3 HMBS COL12A1 MCAM ATG16L1 TUBGCP3 MMACHC
SH3BP5 CCDC51 HMGB1 CDK4 CBX1 COPS6 C4orf46 YWHAG MTFP1 KIF11 MVK SRSF10 SPAST ANKRD9 SS18L2 EIF5 DPF1 PHF5A RAD23B SRRT PDIA3 RNASE7 TIMM22 QDPR ROGDI
CDPF1 ZMYND19 POLR3H PITPNA NDUFA8 CDK1 SUPT16H ATAD2 SV2A NFIB POLR1B GABRA5 SFMBT1 FAH EXOSC2 NUP85 ADGRG1 PTGES3 CABLES2 HIF1A LSM7 TOMM34 ZCCHC17

Gene list: BC-15-EL49_10uM
Dose=10uM, 3-(4-Morpholin-4-ylthieno[3,2-d]pyrimidin-2-yl)phenol, Phosphatidylinositol 3-Kinase beta (PI3Kbeta) Inhibitors;Phosphatidylinositol 3-Kinase alpha (PI3Kalpha) Inhibitors targeting PIK3C2B (Novartis, 9901372)
Link: https://pubchem.ncbi.nlm.nih.gov/compound/9901372
